# ANO6

Organism: Homo sapiens
Source: CM4AI KOLF21J CRISPRi Gene Perturbation Atlas, Harmonizome

Up-regulated genes (304):
ABCB11, ABCC2, ACE2, ACP4, ADAM18, AHRR, AKR1D1, AKR7A3, ALDH1A1, ALOX15, ALS2CL, AMH, ANKRD27, AP2M1, AP5S1, APOB, AQP7, ARL13A, ARMS2, ATF6B, ATP6V0D2, AVPR1B, BCL2A1, BDKRB2, BGN,
BMP2, BTG4, C10orf67, C12orf42, C20orf144, C22orf42, C6orf120, CA4, CALCA, CAP1, CAPN9, CAPRIN1, CARD10, CARNS1, CASC3, CASK, CBX2, CCDC177, CCDC179, CCDC183, CCDC192, CCNA1, CD28, CD300E, CD52,
CD80, CD86, CDCP2, CDK14, CEACAM21, CEBPE, CELA1, CEP162, CFAP107, CFAP206, CFAP53, CHAD, CIMIP2C, CLEC18B, CLEC19A, CLEC6A, CLK4, CMKLR1, CNEP1R1, COL6A5, COLEC10, COXFA4L2, CPHXL, CTRB1, CYP26A1,
CYP2F1, DCST2, DLL4, DNAAF8, DPPA3, DRC12, DRC5, DRP2, EBI3, EFCC1, EGR2, EIF4E1B, ENPEP, ENPP2, EQTN, ERLEC1, ESR1, ETV4, F2, F2RL2, FAM181B, FAM229A, FAM3D, FES, FETUB,
FGF16, FPR1, GABRR2, GAD2, GET3, GFPT1, GFY, GGN, GMNC, GNA15, GPR146, GPR150, GPR55, GRXCR2, H2BK1, HCRT, HCRTR1, HDIP1, HHEX, HLF, HSD11B1, HSPA1L, HTR3B, IFI16, IGBP1,
IGLON5, IL10RA, IL12A, IL21R, IL2RG, IL32, IMPG2, IQCF1, IQCN, IRX4, ITGAL, ITPKA, KASH5, KATNAL1, KAZALD1, KBTBD12, KCNJ15, KISS1, KRTAP5-11, LAMC1, LBP, LCN15, LCP2, LDB3, LDLRAD2,
LOC124902436, LRRC4C, MAD1L1, MAGEA12, MATR3, MEP1B, MISP3, MPPED1, MRFAP1L2, MRGPRX3, MRPL49, MRPL53, MT1G, MUSTN1, MX1, MYH13, MYOT, NBR1, NCMAP, NDUFS4, NELL1, NGB, NHLH1, NOD2, NOX3,
NPAP1, NPIPA6, NR4A3, OCSTAMP, OR2A1, OR52A5, ORAI2, OVCH2, P2RX7, P2RY2, PARVG, PAXIP1, PCDH20, PCDHAC1, PCDHAC2, PEAK3, PEAR1, PER1, PGM5, PHB2, PIP5K1B, PIRT, PLA2G5, PLP2, PMCH,
PNPLA1, POLR2B, POTEJ, PPP1R14D, PRMT1, PROK2, PRRC2C, PRSS51, PSKH2, PSORS1C1, PTH, PTPRQ, PXT1, PYGB, R3HDML, RADIL, RAI14, RBM14, RBM24, RERGL, RGS17, RIMS3, RORC, RSAD2, SBK1,
SBK3, SCGB2B2, SCML4, SEC23A, SERPINA12, SEZ6L, SFXN3, SGCG, SHISA8, SKP2, SLC15A5, SLC16A6, SLC24A3, SLC25A25, SLC2A9, SLC30A4, SLC31A2, SLC37A1, SLC38A8, SLC46A1, SLC5A1, SLC9A9, SNTG1, SON, SP140,
SPAG4, SPMIP3, SPMIP9, SPOCD1, SPTAN1, SRSF11, SSR2, STAP1, STIL, TAS2R19, TATDN2, TBC1D28, TBX1, TCF12, TEX52, TEX53, TGM1, TIMD4, TLK2, TLL1, TMEM139, TMEM156, TMEM176A, TMEM271, TMEM82,
TNN, TPST2, TRADD, TRAPPC11, TREH, TRIML1, TRPM5, TSPAN19, UBA7, UBE2J1, UBL4B, UPB1, USH1G, USP11, VAMP5, VSIG10L2, VSIR, WNT10B, WNT3A, WNT9B, YARS1, ZC3H11D, ZC3H12D, ZMYM2, ZNF324B,
ZNF396, ZNF446, ZNF573, ZNF574
